Organism: Homo sapiens
Source: Enrichr library Proteomics Drug Atlas 2023
Set type: proteins whose abundance changes after treatment with a compound
Resource: https://www.nature.com/articles/s41587-022-01539-0

Up-regulated or higher (148):
- NDUFA10 (NADH:ubiquinone oxidoreductase subunit A10)
- MLXIPL (MLX interacting protein like)
- PNKD (PNKD metallo-beta-lactamase domain containing)
- HSPA12B (heat shock protein family A (Hsp70) member 12B)
- RYBP (RING1 and YY1 binding protein)
- TSPAN3 (tetraspanin 3)
- DHRS13 (dehydrogenase/reductase 13)
- CTIF (cap binding complex dependent translation initiation factor)
- FGFR1OP2 (FGFR1 oncogene partner 2)
- ERG28 (ergosterol biosynthesis 28 homolog)
- ANTXR2 (ANTXR cell adhesion molecule 2)
- AIF1L (allograft inflammatory factor 1 like)
- GLIPR2 (GLI pathogenesis related 2)
- RAB6B (RAB6B, member RAS oncogene family)
- EIF1AX (eukaryotic translation initiation factor 1A X-linked)
- MBOAT2 (membrane bound glycerophospholipid O-acyltransferase 2)
- NDRG2 (NDRG family member 2)
- TRIM2 (tripartite motif containing 2)
- VWA5A (von Willebrand factor A domain containing 5A)
- PDE5A (phosphodiesterase 5A)
- WTIP (WT1 interacting protein)
- CD82 (CD82 molecule)
- ELOB (elongin B)
- CCDC9B (coiled-coil domain containing 9B)
- MPZL2 (myelin protein zero like 2)
- PPL (periplakin)
- ZBTB4 (zinc finger and BTB domain containing 4)
- TPM1 (tropomyosin 1)
- SLC35A3 (solute carrier family 35 member A3)
- UNC119B (unc-119 lipid binding chaperone B)
- GPRC5C (G protein-coupled receptor class C group 5 member C)
- TRAM1 (translocation associated membrane protein 1)
- SLC49A4 (solute carrier family 49 member 4)
- ITGA7 (integrin subunit alpha 7)
- HSPA2 (heat shock protein family A (Hsp70) member 2)
- ATP8B1 (ATPase phospholipid transporting 8B1)
- SRP14 (signal recognition particle 14)
- NFKBIA (NFKB inhibitor alpha)
- PIP (prolactin induced protein)
- KCTD21 (potassium channel tetramerization domain containing 21)
- MNT (MAX network transcriptional repressor)
- GFPT2 (glutamine--fructose-6-phosphate transaminase 2)
- APOB (apolipoprotein B)
- NR4A2 (nuclear receptor subfamily 4 group A member 2)
- IRF6 (interferon regulatory factor 6)
- NHP2 (NHP2 ribonucleoprotein)
- TLE5 (TLE family member 5, transcriptional modulator)
- RITA1 (RBPJ interacting and tubulin associated 1)
- CEP89 (centrosomal protein 89)
- SH3BGRL (SH3 domain binding glutamate rich protein like)
- RPL10A (ribosomal protein L10a)
- CCT4 (chaperonin containing TCP1 subunit 4)
- IFITM3 (interferon induced transmembrane protein 3)
- TMEM222 (transmembrane protein 222)
- CDCA4 (cell division cycle associated 4)
- BDNF (brain derived neurotrophic factor)
- SLC66A2 (solute carrier family 66 member 2)
- BBS4 (Bardet-Biedl syndrome 4)
- PIP5K1A (phosphatidylinositol-4-phosphate 5-kinase type 1 alpha)
- CYP2U1 (cytochrome P450 family 2 subfamily U member 1)
- SH3RF2 (SH3 domain containing ring finger 2)
- ADAM22 (ADAM metallopeptidase domain 22)
- DNAH1 (dynein axonemal heavy chain 1)
- SLC44A1 (solute carrier family 44 member 1)
- PLAAT3 (phospholipase A and acyltransferase 3)
- GEM (GTP binding protein overexpressed in skeletal muscle)
- BMP8A (bone morphogenetic protein 8a)
- PTP4A2 (protein tyrosine phosphatase 4A2)
- ZNF616 (zinc finger protein 616)
- NOTCH3 (notch receptor 3)
- SOX13 (SRY-box transcription factor 13)
- PPID (peptidylprolyl isomerase D)
- IGSF8 (immunoglobulin superfamily member 8)
- RPL15 (ribosomal protein L15)
- CD63 (CD63 molecule)
- SDR16C5 (short chain dehydrogenase/reductase family 16C member 5)
- GPATCH3 (G-patch domain containing 3)
- MAPRE1 (microtubule associated protein RP/EB family member 1)
- RPL26 (ribosomal protein L26)
- FDFT1 (farnesyl-diphosphate farnesyltransferase 1)
- PCDH1 (protocadherin 1)
- SP100 (SP100 nuclear body protein)
- PTMA (prothymosin alpha)
- CRIP2 (cysteine rich protein 2)
- RNF169 (ring finger protein 169)
- CTSB (cathepsin B)
- PPM1H (protein phosphatase, Mg2+/Mn2+ dependent 1H)
- CYP24A1 (cytochrome P450 family 24 subfamily A member 1)
- ABLIM2 (actin binding LIM protein family member 2)
- NEK2 (NIMA related kinase 2)
- HNRNPU (heterogeneous nuclear ribonucleoprotein U)
- MYL12B (myosin light chain 12B)
- COTL1 (coactosin like F-actin binding protein 1)
- UTRN (utrophin)
- TAPBP (TAP binding protein)
- GLS (glutaminase)
- FGFBP1 (fibroblast growth factor binding protein 1)
- PCMTD1 (protein-L-isoaspartate (D-aspartate) O-methyltransferase domain containing 1)
- SLC25A39 (solute carrier family 25 member 39)
- SCD5 (stearoyl-CoA desaturase 5)
- LYST (lysosomal trafficking regulator)
- ACTBL2 (actin beta like 2)
- CCDC102A (coiled-coil domain containing 102A)
- TRIM21 (tripartite motif containing 21)
- ACAT2 (acetyl-CoA acetyltransferase 2)
- TRIM62 (tripartite motif containing 62)
- CACNA2D2 (calcium voltage-gated channel auxiliary subunit alpha2delta 2)
- CEP85L (centrosomal protein 85L)
- MSX1 (msh homeobox 1)
- GALT (galactose-1-phosphate uridylyltransferase)
- DISP2 (dispatched RND transporter family member 2)
- AKTIP (AKT interacting protein)
- MOSPD3 (motile sperm domain containing 3)
- DST (dystonin)
- BRWD3 (bromodomain and WD repeat domain containing 3)
- CALU (calumenin)
- EIF4E2 (eukaryotic translation initiation factor 4E family member 2)
- ACTG1 (actin gamma 1)
- MAP2K2 (mitogen-activated protein kinase kinase 2)
- SS18 (SS18 subunit of BAF chromatin remodeling complex)
- CACNB3 (calcium voltage-gated channel auxiliary subunit beta 3)
- ARHGEF35 (Rho guanine nucleotide exchange factor 35)
- CDH1 (cadherin 1)
- STARD4 (StAR related lipid transfer domain containing 4)
- PPP2R2D (protein phosphatase 2 regulatory subunit Bdelta)
- PPP1R8 (protein phosphatase 1 regulatory subunit 8)
- TGFBR3 (transforming growth factor beta receptor 3)
- NFAT5 (nuclear factor of activated T cells 5)
- HSD17B8 (hydroxysteroid 17-beta dehydrogenase 8)
- ACP1 (acid phosphatase 1)
- HMGN4 (high mobility group nucleosomal binding domain 4)
- DPYSL2 (dihydropyrimidinase like 2)
- GLUL (glutamate-ammonia ligase)
- MISP3 (MISP family member 3)
- HIPK3 (homeodomain interacting protein kinase 3)
- DDX47 (DEAD-box helicase 47)
- SMIM12 (small integral membrane protein 12)
- RFXANK (regulatory factor X associated ankyrin containing protein)
- DHRS1 (dehydrogenase/reductase 1)
- HOXA9 (homeobox A9)
- PTPRU (protein tyrosine phosphatase receptor type U)
- ELOC (elongin C)
- SLC1A3 (solute carrier family 1 member 3)
- LOXL2 (lysyl oxidase like 2)
- LRPAP1 (LDL receptor related protein associated protein 1)
- MAP2 (microtubule associated protein 2)
- PTPN18 (protein tyrosine phosphatase non-receptor type 18)
- CASZ1 (castor zinc finger 1)

Down-regulated or lower (147):
- ABCC9 (ATP binding cassette subfamily C member 9)
- ADIPOR1 (adiponectin receptor 1)
- AKT1S1 (AKT1 substrate 1)
- AMD1 (adenosylmethionine decarboxylase 1)
- ANKRD12 (ankyrin repeat domain 12)
- ANKRD24 (ankyrin repeat domain 24)
- ARL6IP6 (ARF like GTPase 6 interacting protein 6)
- ASAH1 (N-acylsphingosine amidohydrolase 1)
- AZGP1 (alpha-2-glycoprotein 1, zinc-binding)
- B4GALT2 (beta-1,4-galactosyltransferase 2)
- BLOC1S3 (biogenesis of lysosomal organelles complex 1 subunit 3)
- BOK (BCL2 family apoptosis regulator BOK)
- CBR1 (carbonyl reductase 1)
- CCAR2 (cell cycle and apoptosis regulator 2)
- CCDC85B (coiled-coil domain containing 85B)
- CCNA1 (cyclin A1)
- CEBPB (CCAAT enhancer binding protein beta)
- CES2 (carboxylesterase 2)
- CFAP97 (cilia and flagella associated protein 97)
- CHAC1 (ChaC glutathione specific gamma-glutamylcyclotransferase 1)
- CHST3 (carbohydrate sulfotransferase 3)
- CLIP4 (CAP-Gly domain containing linker protein family member 4)
- CLN8 (CLN8 transmembrane ER and ERGIC protein)
- COL7A1 (collagen type VII alpha 1 chain)
- ELFN1 (extracellular leucine rich repeat and fibronectin type III domain containing 1)
- F3 (coagulation factor III, tissue factor)
- FBXO31 (F-box protein 31)
- FBXO44 (F-box protein 44)
- FBXW4 (F-box and WD repeat domain containing 4)
- FDXACB1 (ferredoxin-fold anticodon binding domain containing 1)
- FGB (fibrinogen beta chain)
- FITM2 (fat storage inducing transmembrane protein 2)
- FKTN (fukutin)
- FRS2 (fibroblast growth factor receptor substrate 2)
- FSD1L (fibronectin type III and SPRY domain containing 1 like)
- FSTL1 (follistatin like 1)
- GGACT (gamma-glutamylamine cyclotransferase)
- GLRX2 (glutaredoxin 2)
- GPANK1 (G-patch domain and ankyrin repeats 1)
- GPCPD1 (glycerophosphocholine phosphodiesterase 1)
- GPT2 (glutamic--pyruvic transaminase 2)
- GSTA1 (glutathione S-transferase alpha 1)
- GTF2A2 (general transcription factor IIA subunit 2)
- GTPBP2 (GTP binding protein 2)
- HGFAC (HGF activator)
- HOXA10 (homeobox A10)
- HSPA8 (heat shock protein family A (Hsp70) member 8)
- HTD2 (hydroxyacyl-thioester dehydratase type 2)
- IGFBP3 (insulin like growth factor binding protein 3)
- INHBA (inhibin subunit beta A)
- IQCJ-SCHIP1 (IQCJ-SCHIP1 readthrough)
- ITPKB (inositol-trisphosphate 3-kinase B)
- KCTD6 (potassium channel tetramerization domain containing 6)
- KLHDC10 (kelch domain containing 10)
- KMT2C (lysine methyltransferase 2C)
- LAMA1 (laminin subunit alpha 1)
- LENG9 (leukocyte receptor cluster member 9)
- LRP12 (LDL receptor related protein 12)
- MCOLN1 (mucolipin TRP cation channel 1)
- MCOLN3 (mucolipin TRP cation channel 3)
- MEGF8 (multiple EGF like domains 8)
- MGLL (monoglyceride lipase)
- MKRN3 (makorin ring finger protein 3)
- MTFMT (mitochondrial methionyl-tRNA formyltransferase)
- NAAA (N-acylethanolamine acid amidase)
- NALCN (sodium leak channel, non-selective)
- NEB (nebulin)
- NF1 (neurofibromin 1)
- NIPA1 (NIPA magnesium transporter 1)
- NIPA2 (NIPA magnesium transporter 2)
- NKAPD1 (NKAP domain containing 1)
- NRP1 (neuropilin 1)
- NUDT6 (nudix hydrolase 6)
- ODC1 (ornithine decarboxylase 1)
- ORC3 (origin recognition complex subunit 3)
- OTC (ornithine transcarbamylase)
- PDRG1 (p53 and DNA damage regulated 1)
- PHYKPL (5-phosphohydroxy-L-lysine phospho-lyase)
- PIGL (phosphatidylinositol glycan anchor biosynthesis class L)
- PIGW (phosphatidylinositol glycan anchor biosynthesis class W)
- PLAUR (plasminogen activator, urokinase receptor)
- PLEKHG4 (pleckstrin homology and RhoGEF domain containing G4)
- PLSCR1 (phospholipid scramblase 1)
- POP5 (POP5 ribonuclease P/MRP subunit)
- PPIE (peptidylprolyl isomerase E)
- PTPRD (protein tyrosine phosphatase receptor type D)
- R3HDM4 (R3H domain containing 4)
- RAP1B (RAP1B, member of RAS oncogene family)
- RFT1 (RFT1 glycolipid translocator homolog)
- RNASE4 (ribonuclease A family member 4)
- RNF111 (ring finger protein 111)
- RNF8 (ring finger protein 8)
- SEPTIN7 (septin 7)
- SERF2 (small EDRK-rich factor 2)
- SESN2 (sestrin 2)
- SFR1 (SWI5 dependent homologous recombination repair protein 1)
- SHPRH (SNF2 histone linker PHD RING helicase)
- SLC25A14 (solute carrier family 25 member 14)
- SLC25A21 (solute carrier family 25 member 21)
- SLC35F6 (solute carrier family 35 member F6)
- SLC39A11 (solute carrier family 39 member 11)
- SLC43A2 (solute carrier family 43 member 2)
- SLC45A1 (solute carrier family 45 member 1)
- SLC6A8 (solute carrier family 6 member 8)
- SLC7A1 (solute carrier family 7 member 1)
- SLC7A5 (solute carrier family 7 member 5)
- SOX12 (SRY-box transcription factor 12)
- SOX7 (SRY-box transcription factor 7)
- SPHK2 (sphingosine kinase 2)
- SPIN4 (spindlin family member 4)
- STARD13 (StAR related lipid transfer domain containing 13)
- TBC1D32 (TBC1 domain family member 32)
- THAP9 (THAP domain containing 9)
- THBS2 (thrombospondin 2)
- TMEM14C (transmembrane protein 14C)
- TMEM175 (transmembrane protein 175)
- TMEM64 (transmembrane protein 64)
- TMEM67 (transmembrane protein 67)
- TMEM97 (transmembrane protein 97)
- TOMM40L (translocase of outer mitochondrial membrane 40 like)
- TOMM5 (translocase of outer mitochondrial membrane 5)
- TOMM7 (translocase of outer mitochondrial membrane 7)
- TOR2A (torsin family 2 member A)
- TPM4 (tropomyosin 4)
- TRHDE (thyrotropin releasing hormone degrading enzyme)
- TRIB3 (tribbles pseudokinase 3)
- TRIM68 (tripartite motif containing 68)
- TRIP12 (thyroid hormone receptor interactor 12)
- TSLIG3C (tRNA splicing ligase complex subunit 3C)
- TSPAN14 (tetraspanin 14)
- TSPAN4 (tetraspanin 4)
- TTC7A (tetratricopeptide repeat domain 7A)
- UBE2B (ubiquitin conjugating enzyme E2 B)
- UPP1 (uridine phosphorylase 1)
- VCPKMT (valosin containing protein lysine methyltransferase)
- YIF1A (Yip1 interacting factor homolog A, membrane trafficking protein)
- ZDHHC21 (zDHHC palmitoyltransferase 21)
- ZFAND2A (zinc finger AN1-type containing 2A)
- ZG16B (zymogen granule protein 16B)
- ZNF408 (zinc finger protein 408)
- ZNF561 (zinc finger protein 561)
- ZNF57 (zinc finger protein 57)
- ZNF584 (zinc finger protein 584)
- ZNF692 (zinc finger protein 692)
- ZNF706 (zinc finger protein 706)
- ZNRF1 (zinc and ring finger 1)
- ZXDB (zinc finger X-linked duplicated B)

Set: Darifenacin
